Set: PRKCA knockdown 96h A375
Species: Homo sapiens
Database: Enrichr library L1000 Kinase and GPCR Perturbations
Set type: genes differentially expressed after knockdown, knockout, mutation or overexpression of the named gene
Resource: https://clue.io/

Up-regulated or higher (300):
HRH4, SESN1, HS3ST3B1, GTPBP10, FSCN2, EWSR1, ERICH1, IGHV5-78, KPLCE, AGFG2, SLC9A3, NR2E3, SEMA4G, P2RX2, PLA2G2F, NRP2, CCT8L2, RAD21L1, GPR85, RNF6, ANXA2P3, VHL, TRIM48, GOLGA8G, LCOR,
PTH, ADGRB3, TCP10L, ASIC2, ERC1, MYO7B, FGF23, ADTRP, PPIAL4A, H1-6, FEZ2, DKFZP434C153, FFAR3, SEMA3D, ADRA1A, UNC93A, OR2W1, APPBP2, SSX7, B3GNT1, OR52A1, JAK3, SLC12A4, PPEF2, TNFRSF9,
KANK1, ATP6V0A2, KLRA1P, SLC19A4P, GPATCH8, RPS6KB1, PURG, DOT1L, H2BC3, CRYBG2, GALNS, DNAH9, WNT6, CARMIL1, CLDN17, CDY1, CTSL, CDH8, DDB2, ULBP1, SRC, LBX1, IL12RB2, PPFIA3, HIVEP3,
C3orf36, LDHAL6B, PRDM9, PRO2012, RGL1, TAS2R13, ONECUT1, FAM135A, SLC25A30, PLXNB2, CACNG4, ADCY10, NPPC, CDKL1, OR2B2, TGFB3, MIER2, ACVR1B, KIR2DS4, HUNK, SP3P, FOXD2, PTPRJ, RFX3, MTNR1A,
TBC1D29P, AVPR1A, PDZD7, RRN3P1, CATR1, NRDE2, SPRYD7, NTSR1, H2BC10, IKZF1, MCF2L2, ZKSCAN5, FBXW10B, CALM1, LMF1, DRD3, CASS4, CYSLTR1, IST1, PLOD3, HSD3B1, SCN11A, CPSF4, APC, OR5I1,
CA7, NFKBIA, FETUB, TGFA, RCVRN, RASGRP2, PDE12, MOGAT2, GUCA1B, LOC100505960, EMX1, ANKRD53, ADAM18, KCNJ13, TMEM238L, CACNG5, SQSTM1, SLC22A17, IFNA6, IL21, FAT1, HIF3A, SMG1, IDUA, LOC100131298,
LOC57399, PPM1D, ALX3, ZNF205-AS1, LIMD1, PRDM10, RPS2P45, SPR, FAM13C, MDM2, GP5, R3HCC1L, UNC5C, CHD9, DGKE, TAP2, OTOF, PSPN, ZBTB7A, OSGIN2, OR2F1, TSGA10, BCAN, TGFB2, MLNR,
TUBAL3, GNRHR, RPA4, ADAMTS6, HIPK3, HNF1A, DOK4, GFM1, NUCB2, CSF2RA, FASTKD4, KRTAP4-7, HCRTR1, TAF1, NPY2R, TEDAR, PCDH11X, CHRNB3, WRNIP1, SP4, TUT4, DELEC1, RGS12, FLJ13224, OR7C1,
MXD1, TAPT1, OR7E24, GABPB1, CCL27, LRRN2, GABARAPL3, TEX12, TMEM156, ZNF440, H2BC15, LOC51145, ZNF484, F2RL2, ASIC3, SYNGR1, PKDREJ, LOC100130354, PRO2964, SLC6A2, SAA3P, GADD45A, IL10, CEBPA, GPR45,
TBK1, TACR1, USP49, RAVER2, IL17A, PIK3CG, CCAR2, LOC100294145, CDC14A, EFCAB6, CFAP68, ALAS1, H3C12, IL12B, LATS1, OPN1SW, SYCE1L, ARHGEF15, AVPR1B, ARHGAP1, EXOSC1, TRPM1, ADAMTS20, KRTAP9-9, SMURF1,
PCSK6, PACC1, PRKX, TSC22D2, HCRT, INSL5, SIGLEC8, RBM26, BLTP3B, C22orf31, IFT38, ST20, CNTNAP3B, FCGR1A, TAAR3P, DOCK5, OR3A1, ST6GALNAC2, PREX2, TCL6, HNF4A, CDKL5, NCOA3, ZNF157, ADAM30,
TAS2R8, RAB40A, HTR3B, VSX1, TP53AIP1, BTNL2, HABP4, ARFGEF2, TTC22, TAF4B, NHERF4, CMKLR1, RGS3, H4C4, BRINP2, PIK3C3, MYF5, NEU2, SCN2B, ZBTB33, LOC100130331, GAN, CFAP410, NOX3, TMEM8B

Down-regulated or lower (300):
ABHD8, ACVR2B, ADAM8, AGK, AGPAT3, ANKRD26, AP5S1, APOBEC3F, APTX, ARSD, ASF1B, ATP5F1C, ATXN3, AURKA, AURKB, BIRC5, BRCA1, BRD8, BRD9, BRDT, C14ORF56, C1orf159, CAPN10, CASC3, CBFA2T2,
CCDC134, CCDC15, CCDC57, CCNA2, CDC20, CDC23, CDC25B, CDC25C, CDCA8, CDK1, CDKN2A-AS1, CENPA, CENPO, CHAF1B, CLDN11, CLTCL1, CNPPD1, COMMD4, CPS1-IT1, CSE1L, CT62, CYREN, DCAF15, DCTD, DGCR5,
DHODH, DHX29, DISC1, DLGAP5, DRD4, DTNB, DYRK1B, ECH1, EDRF1, EEF1A1, EEF1AKMT2, EIF2B1, EIF4EBP1, ENOX2, EPB41L5, ESPL1, ETV3, EXOSC4, EXOSC7, FAM149B1, FAM66D, FGF22, FGF8, FRAS1, FSHR,
GCGR, GDF11, GEMIN2, GEMIN6, GGA3, GLRX, GNPDA1, GPN2, GPS1, GTF2A2, GTF2E2, GTSE1, H2AX, HCFC1, HEYL, HJURP, HLCS, HOXD9, HPRT1, HROB, HSPB1, HTR7P1, HYDIN, IGFLR1, IL5RA,
IRAK4, IRGC, ITGAE, JMJD6, JPT2, KAT8, KCNH4, KEAP1, KIF15, KIF20A, KIF20B, KLHL22, KRT37, LARP7, LDHB, LENEP, LGALS13, LHX5, LILRA1, LIMK1, LMO1, LOC100129250, LOC100129648, LOC100287387, LOC100506571,
LOC100507619, LOC81691, LOC92249, MAP2K5, MAP4K1, MAPK8IP1, MAPKAPK5-AS1, MASP1, MBD4, MBL1P, MCRS1, MDC1, MED20, METTL13, MLL4, MRPL12, MRPL16, MRPS14, MTNAP1, MTOR, MYCL, MYH15, NACA, NCAPG2, NCAPH,
NCOR2, NEURL1, NIF3L1, NIT1, NKX6-1, NR2F6, NSUN3, NTN3, NUDT13, NUP214, NUP88, ORC3, OTUD7B, OXLD1, PAFAH1B3, PARP2, PCCB, PCNA, PDCD1, PDE11A, PDS5A, PFDN6, PHF8, PIK3R4, PIMREG,
PIP4K2A, PKMYT1, PLSCR1, PLSCR2, POP4, PPIA, PPIL2, PRKAG1, PRKAG2, PRPF18, PRUNE1, PSMD9, PYCR3, RAD51, RAD51B, RBBP9, RBM6, RBMX2, RECQL5, RFC1, RFC2, RHPN1-AS1, RIN3, RPA1, RPA2,
RPL13A, RPL21, RPL23A, RPL24, RPL27, RPL30, RPL32, RPL37, RPL39, RPL41, RPL6, RPL7A, RPL9, RPLP0, RPLP1, RPS10, RPS12, RPS13, RPS15, RPS15A, RPS18, RPS20, RPS24, RPS27, RPS29,
RPS3A, RPS4X, RPS6, RPSA, S100A5, S100A6, S1PR2, SCTR, SDHC, SENP3, SGF29, SHMT1, SIGLEC7, SIRT5, SLC17A2, SLC22A14, SLC24A1, SLC25A10, SLC2A8, SMAD9, SMIM8, SMUG1, SNAPC5, SNHG20, SPAG7,
SPATA1, SPG21, SSR2, SSX3, STAMBP, SUMO1, SYNGR4, SZRD1, TADA2A, TARBP2, TBCD, TCP10L3, TEFM, TESPA1, THOC5, THTPA, TIMELESS, TIMP1, TNR, TOP3A, TRAIP, TRAPPC3, TRIP11, TRIP13, TROAP,
TRPM8, TTF1, UBC, UBE2C, UBOX5, URB1, VPS16, VPS45, VPS50, WDR55, WDR62, WRAP53, XCR1, ZFR2, ZMYM1, ZNF142, ZNF16, ZNF221, ZNF235, ZNF32, ZNF335, ZNF688, ZNF783, ZNF813, ZNF839
